Gene list: MCF7 CERDULATINIB 10UM 24H
Species: Homo sapiens
Database: Enrichr library Sciplex Drug Perturbation Signatures 2025
Set type: genes differentially expressed after treatment with a drug or compound
Resource: https://jaspar.elixir.no/

Up-regulated or higher (500):
SASH1, TUBB4B, POLR2H, RASSF3, PKIB, PAWR, SMAD2, WDR59, SGPP1, IRS2, GDF15, RPL12, RPL14, CNPY2, SEC24D, BCL2, DCAF4, ABHD17C, LGALS3, SETD1B, YWHAZ, MYADM, PHF21A, ZNF217, VEZF1,
RPS6, B4GALT1, ETFA, ATP2B1, TUBB, HELZ, GALNT10, DICER1, PIP5K1A, GREB1, PDE10A, HNRNPC, NEDD4L, ERP44, STX16, SPOP, PTK2, ATP5F1E, RNF213, CCT4, RPS5, PRICKLE2, CREB3L2, CAPNS1, ABL1,
FAM168A, ESRP1, SHC4, WHRN, PPFIA1, SPTSSB, ARHGAP12, TFDP2, SKIC3, PTBP3, GALNT11, RPS12, DBNDD1, JAK1, EIF2AK3, SMG7, TIMP3, ACTN4, PRRC2B, TUBA1C, ELAPOR1, ANK3, MYO1E, ZKSCAN1, PCDHB16,
RBM47, CADM1, IER3, LPGAT1, TPM1, QPRT, BRWD1, SERINC5, YLPM1, PACS1, GGA2, JUP, SEPHS2, MAP3K5, GPR157, MDM2, CDPF1, KCNK6, VMP1, SEMA3B, RMND5B, CRY2, COX7C, BASP1, NR4A1,
RAD51C, TAOK1, CACNB2, FXR1, RPL23, CMBL, USP3, GNAI3, RPL35, PPP2R2A, ERGIC1, DST, FLNA, CPE, APPL2, SLC7A2, ANP32B, R3HDM2, SESN2, VGLL4, MIA3, RPS19, RAB10, ATG5, RPL32,
PSD3, DENND4A, PSMD1, LATS2, FOXA1, THOC7, MYO16, EIF4G3, ANKS1A, EXOC6B, RPL15, RDX, SLC39A6, GIPC1, BRAF, RPS9, ECPAS, GNS, CHD9, NR3C1, BBLN, CCSER2, PRR11, RPL11, MAPKAP1,
GM2A, XBP1, MYH9, POLR2A, ERBB4, ZNF654, USP48, EXOC4, STAG2, GNB1, GK5, CERS6, IER2, REV3L, EIF2AK1, FUT8, ANP32A, RPL4, INTS6, DSCAM, KDELR1, SCAPER, GRHL2, PREX1, RPS27L,
OTUD7B, ID3, EIF3H, TBK1, PPDPF, ACTR3, RAD23B, UBE2R2, CLINT1, HDLBP, TMEM117, ITPKC, TEX14, SYPL1, SRGAP1, PRKCH, DCLK1, RPL7, EEF1A2, ITPRID2, ITGB5, NUFIP2, WDR44, RPL10A, YBX3,
RPS24, SLC25A43, ANKRD17, PDIA3, DCAF7, ZNF638, MRPL24, UNC13B, KCTD20, TMEM120B, CKAP4, RPL39, KPNA1, ZNF516, TOMM70, WWP1, TTC28, TPM4, JAK2, PIEZO1, BCAS1, CCN5, CCDC57, SEPTIN9, ERC2,
SIK3, SIAH2, EIF3I, ESYT2, GNAI2, PRSS23, MAP3K8, DARS1, N4BP3, N4BP2L2, BLTP2, IMMP2L, RPL7L1, MYL6, BAZ1A, IGFBP5, ZC3H13, NAV2, SH3D19, POM121, UBN1, CEMIP2, RPS2, SVIL, RPS17,
MPP2, RANBP9, TGIF1, DMXL1, KSR2, EGR1, FERMT2, HSF1, FAM120A, CALR, LITAF, SAMD12, CUX1, BAG1, DOCK5, RPS27A, PPP1CB, TRIM37, ASCC3, CCNI, TSPAN12, DDX5, NINJ1, RGS22, HNRNPA2B1,
ATXN1, SPDEF, RHOBTB3, TMED10, KPNA2, POLR1D, NFATC3, YME1L1, RPL6, CEP95, KDM5B, COX6C, BMERB1, FLOT1, SFXN1, NQO1, TOB1, MED13L, TAB2, CD55, TLK1, TTC3, HRNR, ASTN2, UBA52,
RSL24D1, HERC1, SAP30BP, PABPC1, FOSL2, DHCR7, DNPEP, GRB2, SHANK2, CCT3, SLC7A5, SLC39A11, NPEPPS, RPS14, PANK3, EZR, NUCB2, NMD3, NELFCD, SLC7A6, MRPL13, UGCG, COQ10B, SYT10, RAB7A,
YWHAE, LOC112694756, PDE8A, ZNF148, ERN1, GAB2, WIPF1, SARS2, MLEC, RPLP0, TFF3, AZIN1, RPL37A, SUMO2, USP8, NOS1AP, ESCO1, PKP4, RPL13A, RPL35A, SLC26A2, CAP1, KIAA1217, MLLT10, GLCCI1,
TFF1, SIPA1L1, PEX14, EEF2, KMT2E, DLG5, HDAC8, CD2AP, ARID4A, REPS1, NAV1, ATP13A3, TJP1, BBX, TMEM123, PDCD4, RHOA, CTSB, HIP1, RNASEK, ZHX2, STRN3, TTC39C, LPP, PRPF40A,
TCF12, PTEN, CYP24A1, HIVEP3, TRIM44, YTHDC1, RALGAPA1, PHC3, USP43, IGF1R, ARPC2, APPBP2, GOLGA2, TRAF3, ZNF106, FHIT, EEIG2, ZSWIM6, VCL, FOXO1, CLIP1, RAB3GAP1, TMOD3, MYLIP, NCOA1,
TAOK3, RPS8, STAU2, PSMD6, TNFRSF10B, UBE3C, NBEAL1, CERCAM, ST3GAL1, RPL34, SETD5, MAP7, VASP, PPP1R12A, CFDP1, ACTG1, TMEM223, TPT1, MAML3, MARVELD3, LARP4B, GLO1, CLU, COG7, HOOK3,
FAM117B, LRBA, P4HA1, DFFA, ELP2, ZFHX3, SCFD1, PYGB, SHTN1, ATP6V1G1, RPL29, NMRAL1, RPS23, USP32, RUVBL1, TNRC18, IARS1, ABHD17B, ZYX, NRAS, NCOR1, XIAP, TMSB10, GAPDH, MLPH,
DUSP16, RPL37, TOMM7, SLC25A3, LDLR, STC2, RPS3, BABAM2, RPS6KB1, HACD3, ALPK1, POTEF, TM7SF3, PPM1D, HOMER1, IDI1, R3HDM1, AAK1, DPEP2, SQLE, MSI2, SCD, HUWE1, AP1M2, FAM107B,
RPL7A, SGCG, RHPN2, LMNA, ARIH1, UBXN2A, DSTN, NFX1, DDB2, PTP4A1, SH3BP5, KRT81, BPTF, PIK3C2A, NEDD9, EPB41L1, FOXP1, TAF2, SGMS1, PRXL2A, RACK1, GNAS, NEO1, CSDE1, OSGIN2

Down-regulated or lower (498):
ABAT, ABHD2, ACBD6, ACTN1, ADAMTS19, ADAR, ADCY1, ADGRV1, AFAP1, AGFG1, AGO2, AGPAT2, AGR2, ALCAM, ALKBH5, ANKRD11, ANKRD52, ANKS1B, ANXA2, APBB2, AREG, ARFGEF1, ARHGEF28, ARID4B, ARL15,
ARMH4, ARSD, ARTN, ASAP1, ASPM, ATAD2, ATXN7, AUTS2, BARD1, BCAP31, BCAS3, BCAS4, BCLAF1, BICD1, BICDL1, BIRC6, BMP7, BMPR2, BRCA1, BRIP1, BSG, BTBD9, CA12, CA8, CACUL1,
CADPS2, CALCR, CAPN1, CASK, CBX5, CC2D1A, CCND1, CCSER1, CD9, CDCA4, CDV3, CENPB, CENPP, CHCHD3, CHD4, CHLSN, CLDN7, CLN6, CLSPN, CLSTN1, CLSTN2, CNKSR3, CNNM2, COL18A1, COL4A5,
COPA, COPE, CPA6, CREBBP, CRIM1, CSE1L, CSTPP1, CTNNA1, CTNND2, CTSD, CXXC5, CYRIB, DAAM1, DDAH1, DDX10, DDX42, DGKH, DHRS7B, DHTKD1, DHX15, DIAPH3, DIDO1, DIP2B, DLG1, DNA2,
DNAJC1, DNM2, DNMBP, DNMT1, DOCK1, DOCK4, DPYD, DRC8, DTNA, DTNB, DYNC1H1, ECE1, EDA, EEF2K, EEIG1, EFCAB14, EIF2AK2, EIF4G1, EMP2, ENO1, ENSA, EPHA4, EPHA6, EPHA7, ESR1,
EVL, EXT1, EZH2, FANCA, FANCC, FANCI, FANK1, FAU, FBXL17, FBXO21, FGD4, FGF12, FLNB, FNBP1, FOXO3, FRMD5, FRYL, FUBP1, FZR1, GALNT6, GANAB, GATA3, GFRA1, GMCL1, GNA12,
GNAQ, GNGT1, GNPDA1, GPATCH2, GPATCH2L, GPATCH8, GPC6, GPR137, GPR137C, GPRC5A, GRTP1, GSE1, GTF2I, GTF3C4, H3-3B, HCFC1, HDGFL3, HECW2, HELZ2, HLCS, HMGB1, HNRNPF, HNRNPU, HOMER2, HS3ST3A1,
HS6ST3, HSP90AA1, HSP90AB1, HSPB1, ICMT, IDH2, IFI27, IFI6, IFITM3, IGFBP4, IGSF1, ILF3, ILKAP, INO80, INPP4B, IQANK1, IQGAP1, ISG15, ITGA2, ITGAV, ITGB4, ITGB6, ITPR2, JARID2, KANK2,
KANSL1, KAT6B, KAZN, KHDRBS1, KIAA1671, KIF13A, KIF1B, KIF21A, KMT2A, KNL1, KNOP1, KPNB1, KRT18, KRT19, KTN1, KYNU, LARGE1, LCORL, LGALS3BP, LLGL2, LMBR1, LMNB1, LMTK2, LMX1B, LPCAT1,
LRP1B, LY6E, LYPD3, LYPD6, MACF1, MACROD2, MAGI3, MAP3K1, MAP3K2, MAP3K20, MAST2, MAST4, MAU2, MBTD1, MCM4, MCM7, MCU, MED12L, MED13, MGAT5, MGMT, MGP, MKI67, MORC3, MPRIP,
MROH1, MRTO4, MSH2, MTSS1, MUC1, MUC16, MUSK, MYO19, MYO1B, MYO5C, MYO6, NALF1, NCAPD2, NCAPG2, NCKAP5, NCOA2, NCOA3, NDUFAF6, NEBL, NECAB1, NECTIN2, NEDD4, NFIB, NHSL1, NIBAN2,
NOTCH2, NPAS3, NPDC1, NPTN, NR2F2, NRBP1, NRCAM, NRG3, NRIP1, NRP1, NT5C2, NTN1, NUCKS1, NVL, NXNL2, OSBPL10, OSBPL8, PACSIN2, PARD3, PARD3B, PARD6B, PARP14, PATJ, PBRM1, PBX3,
PCNT, PCSK6, PDIA6, PDZRN3, PEBP1, PHACTR2, PHTF1, PIGL, PIK3R1, PITPNC1, PKM, PKN2, PLCB1, PLK2, PLXDC2, PLXNA4, PMEPA1, PNKP, PPIF, PPM1E, PPM1G, PPP2R2D, PRDX2, PRKAR1B, PRKCSH,
PRKDC, PRLR, PRPF3, PSPC1, PTBP1, PTGES2, PTMA, PTPRF, PTPRG, PTPRK, PTPRS, PXDN, PXMP2, QKI, QTMAN, RAB11FIP3, RAB31, RABEP1, RAD18, RAD51B, RAPGEFL1, RBL1, RBM39, RBPMS, RGS6,
RNASE1, RNF168, RNF24, ROCK1, RORA, RPL8, RPLP1, RPRD2, RPS6KA5, RRP1B, RUNX1, SACK1B, SAFB, SAPCD2, SATB2, SCAMP3, SCARB1, SCGB1D1, SCUBE2, SDC4, SDCCAG8, SDK1, SEC11A, SEMA3C, SERINC3,
SERPINA3, SFPQ, SFXN2, SH3BGRL, SHISA9, SHROOM2, SIPA1L2, SIPA1L3, SKA2, SLC16A6, SLC1A5, SLC24A3, SLC30A5, SLC35E1, SLC4A7, SLC6A14, SLMAP, SMAD3, SMC5, SMIM14, SMIM44, SMYD3, SNRPA, SNRPB, SNX29,
SON, SORT1, SOX4, SP100, SPATS2, SPG21, SPPL3, SPRED2, SPTAN1, SPTBN1, SREBF1, SRRM2, SRSF4, STAT1, STC1, STIP1, STK39, STRBP, SUCO, SULF2, SYCP2, SYNE2, SYTL2, TACC1, TAF3,
TAF7, TANC2, TASOR, TASOR2, TCF7L2, TET2, TEX10, TGFB2, TGOLN2, THBS1, THSD4, TIAM1, TIMELESS, TK1, TMEM131L, TMEM150C, TMEM164, TMEM245, TMEM64, TMPRSS4, TOM1L2, TOP1, TOP2B, TPBG, TPD52L1,
TPI1, TPR, TPX2, TRAP1, TRIM33, TRIM56, TRIO, TSC22D1, TTC17, TUBA1B, TUBD1, TXNIP, UBE4A, UBL3, UBN2, UBR3, UGDH, UGGT2, ULK4, UNK, URB1, VAV2, VAV3, VIRMA, VPS13B,
VTA1, VTI1A, WDHD1, WDR26, WDR4, WWC2, WWOX, XPO1, XPR1, XRCC4, XRCC6, XRN2, YWHAB, ZFAND3, ZFP36L2, ZFP64, ZFR, ZMYM2, ZMYND8, ZNF367, ZNF398, ZNF708, ZNRF3
